Organism: Homo sapiens
Source: Harmonizome dataset Tahoe Therapeutics Tahoe 100M Perturbation Atlas
Set type: drug perturbation
Association: gene-drug perturbation associations by differential expression of gene following drug perturbation
Measurement: gene expression by RNA-seq

Increased expression (100):
HSP90B1, HSPA5, GOLGA4, PTMA, GFPT1, CALR, RNF145, PDIA3, FAM13A, MDM2, HSPD1, FNDC3B, P4HA1, PDIA4, HSP90AB1, CENPF, ESYT2, OGA, COPA, FTH1, MON2, TNFRSF10B, ZNF292, ZFAND3, NFAT5,
AKAP9, MED13L, KMT2E, CANX, TTC3, WAC, PABPC1, NEBL, NUCB2, RBPJ, P4HB, KTN1, IBTK, TFG, HSPA9, EREG, ZFC3H1, SEC24D, RBM39, PCM1, SRP54, PTEN, ESRP1, COPB1, TGFBR2,
TNKS, HELZ, RAB1A, ANKRD11, TM9SF3, EXOC1, TMF1, GOLGB1, SETD5, NUP58, VEGFA, KDM6A, UBA6, MXI1, HNRNPA1, SEC23A, DNAJC3, CEMIP2, KDM3A, SEC31A, LGR4, SUCO, RELCH, AP3B1, TOP2A,
NEK7, RAB3GAP1, MED13, NBAS, ARFGEF2, TXNIP, GAPDH, RAB6A, EHF, LMAN1, PDIA6, USP3, USP6NL, IARS1, WDR45B, SENP6, SEL1L, SLC12A2, NCOR1, UBR2, TPR, ZNF654, DHX15, ACBD3, RREB1

Decreased expression (100):
TMSB10, NPSR1, CD55, TPT1, S100A6, ACTG1, ATP1B1, VCL, FLNB, TPM4, HSP90AA1, MYO1E, ANXA2, NALF1, CEACAM5, SLC35F3, AHNAK, ONECUT3, PTPRK, ACTN4, KLF6, PITPNC1, FTL, HMGA1, SOX4,
GPRC5A, ANTXR2, F3, ITGA2, PIGR, RPL35A, LAMC2, GREB1L, EXT1, SMYD3, DDX5, ALCAM, LPP, RPL26, FRMD5, YWHAZ, PDLIM5, S100A10, PSD3, IER3, RPS19, ITGB1, RPL31, ASPH, GRIN2B,
IMMP2L, PATJ, AKAP12, MAML3, KRT19, SAMD4A, SVIL, RPL34, EZR, SERPINB1, AREG, ANXA3, RPL9, POTEF, OCIAD2, SLC38A2, DCBLD2, RPS12, CCND1, KLK10, MYH9, LAMB3, RPLP2, MYL12B, MYL6,
MUC5AC, PTPRB, MYL12A, FHIT, MTAP, RPS3, CD59, SLC20A2, PALLD, S100A11, MUC17, HERC4, MBNL1, KRT8, SLC5A3, RPL23, EGR1, TFF1, ZBTB20, PERP, RPS24, RPL37A, CYP3A5, SLCO1B3-SLCO1B7, SH3D19

Gene set: Vinblastine (sulfate)_LS 180
Vinblastine (sulfate) perturbation in LS 180 cell line (Tahoe Therapeutics)
